Organism: Homo sapiens
Source: Harmonizome dataset Carcinogenome Chemical Perturbation Carcinogenicity Signatures
Set type: small molecule perturbation
Association: gene-small molecule perturbation associations by differential expression of gene following small molecule perturbation
Measurement: gene expression by L1000 assay

Increased expression (37):
- RRS1 (regulator of ribosome synthesis 1)
- DDIT4 (DNA damage inducible transcript 4)
- KDM3A (lysine demethylase 3A)
- BNIP3 (BCL2 interacting protein 3)
- SFTPB (surfactant protein B)
- INPP4B (inositol polyphosphate-4-phosphatase type II B)
- UBQLN2 (ubiquilin 2)
- HMOX1 (heme oxygenase 1)
- PRR15L (proline rich 15 like)
- ABCC5 (ATP binding cassette subfamily C member 5)
- CLPX (caseinolytic mitochondrial matrix peptidase chaperone subunit X)
- CNPY3 (canopy FGF signaling regulator 3)
- TXNRD1 (thioredoxin reductase 1)
- HYOU1 (hypoxia up-regulated 1)
- STIMATE (STIM activating enhancer)
- TXNL4B (thioredoxin like 4B)
- LAP3 (leucine aminopeptidase 3)
- DYNLT3 (dynein light chain Tctex-type 3)
- PIP4K2B (phosphatidylinositol-5-phosphate 4-kinase type 2 beta)
- KIFBP (kinesin family binding protein)
- EVL (Enah/Vasp-like)
- CARMIL1 (capping protein regulator and myosin 1 linker 1)
- CRKL (CRK like proto-oncogene, adaptor protein)
- MAP7 (microtubule associated protein 7)
- ZBTB18 (zinc finger and BTB domain containing 18)
- HSPA1A (heat shock protein family A (Hsp70) member 1A)
- BNIP3L (BCL2 interacting protein 3 like)
- WDTC1 (WD and tetratricopeptide repeats 1)
- ZNF589 (zinc finger protein 589)
- CDK6 (cyclin dependent kinase 6)
- ZFP36 (ZFP36 zinc finger CCCH-type)
- TCTA (T cell leukemia translocation altered)
- ABHD6 (abhydrolase domain containing 6, acylglycerol lipase)
- MAPKAPK5 (MAPK activated protein kinase 5)
- ABHD4 (abhydrolase domain containing 4, N-acyl phospholipase B)
- FHL2 (four and a half LIM domains 2)
- MMP2 (matrix metallopeptidase 2)

Decreased expression (36):
LDHD, ZNF586, CASP7, GRWD1, C2CD5, NGRN, IARS2, PCNA, CCNB1, CCNH, NT5DC2, MAPK13, DNAJC15, FBXO7, GNAS, TCEAL4, PRPF4, CCDC86, IDH1, SLC7A5, CSK, UGDH, CDC20, TARBP1, NRIP1,
RPS6KB2, MPC2, BPHL, PECR, COG7, FBXL12, COPS4, TM9SF2, LBHD1, DSN1, OXA1L

Set: CRCGN014_HEPG2_3H:A17
oxyquinoline 40.2 um perturbation at 3 h in HEPG2 (Carcinogenome)
